# BB-51-ML99_0.1uM

Organism: Homo sapiens
Source: Harmonizome dataset NIBR DRUG-seq U2OS MoA Box Gene Expression Profiles
Set type: drug perturbation
Association: gene-drug perturbation associations by differential expression of gene following drug perturbation
Measurement: gene expression by RNA-seq

Dose=0.1uM, [1-(Pyridin-2-ylmethyl)indol-3-yl]methanol, SULT1A1 prodrug targeting SULT1A1, TP53 (Novartis, 29021560)

Increased expression (4):
RPL18A, BATF, NDUFS7, RPS14

Link: https://pubchem.ncbi.nlm.nih.gov/compound/29021560
